Gene list: GSE137053,GSE163076 1 V 0 TOPOTECAN HUMAN
Species: Homo sapiens
Database: Enrichr library RummaGEO DrugPerturbations 2025
Study: GSE137053, GSE163076
Set type: genes differentially expressed after treatment with a drug or compound
Resource: https://rummageo.com/

Up-regulated or higher (16):
BNIP5 CCDC124 MRPS33 EIF3K TFF3 CYSTM1 ADORA3 RIMBP2 GRIN2D ADH1C MRPS16 TMEM258 FTL SMIM24 UQCC3 TBX20

Down-regulated or lower (34):
ACAA2, ADAM28, AHNAK2, ALDH5A1, CCT8L2, CILP, CYBRD1, DMBX1, ELK4, FOXL2, KCP, KIT, LINGO1, LIX1L, LOXL4, MPO, MUC12, NFASC, NFATC2, NKX3-2, PLCB4, PRKACB, PTPN9, RANBP17, RNASE8,
SLC1A1, SMIM23, SMOC2, TLR6, TLX1, TNFSF10, TRIM29, UTRN, VSIG10L
